# BRD-K72029282_Probucol_MCF7_6.0_h_10.0_um

Organism: Homo sapiens
Source: Harmonizome dataset LINCS L1000 CMAP Signatures of Differentially Expressed Genes for Small Molecules
Set type: small molecule perturbation
Association: gene-small molecule associations by differential expression of gene following small molecule perturbation
Measurement: gene expression by L1000 assay

Increased expression (16):
PPL, ACSL1, AUTS2, ASPN, CPA3, 1060P11.3, HOPX, FMO3, TPSAB1, ALDOB, MME, HOXC6, TPSB2, PAWR, TFF3, CAPG

Decreased expression (42):
- OAT (ornithine aminotransferase)
- CYP51A1 (cytochrome P450 family 51 subfamily A member 1)
- PIK3R1 (phosphoinositide-3-kinase regulatory subunit 1)
- LGALS3BP (galectin 3 binding protein)
- PSMG1 (proteasome assembly chaperone 1)
- STOM (stomatin)
- ITM2A (integral membrane protein 2A)
- SERPINA3 (serpin family A member 3)
- AHR (aryl hydrocarbon receptor)
- G3BP1 (G3BP stress granule assembly factor 1)
- CLU (clusterin)
- HSPA1A (heat shock protein family A (Hsp70) member 1A)
- CAV1 (caveolin 1)
- TFPI2 (tissue factor pathway inhibitor 2)
- CD24 (CD24 molecule)
- NFIB (nuclear factor I B)
- CAV2 (caveolin 2)
- ARHGAP29 (Rho GTPase activating protein 29)
- MPZL1 (myelin protein zero like 1)
- MTUS1 (microtubule associated scaffold protein 1)
- DFFB (DNA fragmentation factor subunit beta)
- GJA1 (gap junction protein alpha 1)
- MARCKS (myristoylated alanine rich protein kinase C substrate)
- TFPI (tissue factor pathway inhibitor)
- RFK (riboflavin kinase)
- PRNP (prion protein (Kanno blood group))
- PTGS2 (prostaglandin-endoperoxide synthase 2)
- HEXIM1 (HEXIM P-TEFb complex subunit 1)
- CAMK2N1 (calcium/calmodulin dependent protein kinase II inhibitor 1)
- TOP2A (DNA topoisomerase II alpha)
- LYPLA1 (lysophospholipase 1)
- GTPBP8 (GTP binding protein 8)
- C3 (complement C3)
- TM4SF1 (transmembrane 4 L six family member 1)
- A2M (alpha-2-macroglobulin)
- VPS28 (VPS28 subunit of ESCRT-I)
- PTX3 (pentraxin 3)
- CDKN1B (cyclin dependent kinase inhibitor 1B)
- MAN1A1 (mannosidase alpha class 1A member 1)
- C1orf115 (chromosome 1 open reading frame 115)
- USP1 (ubiquitin specific peptidase 1)
- FGG (fibrinogen gamma chain)
